Organism: Homo sapiens
Source: KEA3, L1000FWD kinase drug targets library
Content: genes that change under drugs that target the kinase (L1000)

Genes (433):
ABCB6, ABCC4, ACP3, ACSL3, ACTN1, ACTN4, ADH1B, AGR2, AHR, AK2, AKR1B1, AKR1B10, AKR1C1, AKR1C2, AKR1C3, ALDH1A3, AMD1, ANK3, ANKRD10, ANKRD27, ANPEP, ANXA3, AP2M1, APLP2, AREG,
ARHGDIA, ARID1A, ASCL1, ASPH, ASPN, ASS1, ATP1B1, ATP5MC2, ATXN1, AURKA, AXL, BASP1, BEX1, BTG1, CALM3, CALML5, CAPNS1, CARD8, CAV1, CAV2, CCL20, CCNB1, CCND1, CCND2, CCNG2,
CD1C, CD24, CD9, CD99, CDA, CDC42BPB, CDC42EP3, CDCP1, CDH11, CDK1, CDKN1C, CERS6, CFTR, CHAC1, CHMP1B, CILP, CIT, CLIC4, CLU, CNPY3, COL10A1, COL11A1, COL1A1, COL3A1, COL4A2,
COL6A2, COMP, COPS7A, CPNE1, CRIP1, CRISP3, CRISPLD2, CSPG4, CSRP1, CTAG2, CTSA, CTSG, CTSZ, CUX1, CUX2, CXCL1, CXCL12, CXCL2, CXCL3, CXCL8, CXCR4, CYBA, CYP1B1, DCN, DDAH1,
DDIT4, DDX10, DDX17, DDX3Y, DMTF1, DNAJB1, DNAJC12, DPY19L1, DUSP4, ECM2, EFEMP1, EGFL6, EGFR, ELP1, ENOPH1, ENPP2, EPB41L2, EPHA2, EPHB2, EREG, ESR1, EZR, FABP4, FAM13A, FAP,
FBXL12, FCGBP, FERMT2, FGF1, FGFR1, FMOD, FN1, FOLH1, FOSL1, G3BP1, GABBR2, GAS2L1, GAS7, GATA3, GLIPR1, GLRX, GNA11, GNAS, GNG11, GOLGA8A, GPNMB, GRB10, GRB14, GREM1, GSTM3,
GTF3A, GULP1, HBB, HBEGF, HES1, HLA-B, HLA-C, HLA-F, HLA-G, HMG20B, HMGCS1, HNRNPH2, HOMER2, HOXB2, HOXB6, HSP90B1, HSPA13, HSPA1A, HSPH1, HYAL1, ID4, IFI44L, IFI6, IFIT1, IFITM1,
IFRD2, IFT20, IFT27, IGF2BP3, IGFBP1, IGFBP2, IGFBP5, IGFBP6, IGFBP7, IGHD, IGHM, IGKV1-5, IGKV4-1, IGL, IGLJ3, IKZF1, IL11, IL7R, IRAK1, IRX5, ITGA3, ITGA5, ITGBL1, JAM2, JCHAIN,
JMJD1C, KAZN, KCNE4, KCNJ2, KDM5D, KIF14, KIF20A, KLK11, KLK2, KLK3, KRAS, KRT14, KRT15, KRT19, KRT5, KRT6A, LARP1, LARS2, LRRC59, LRRFIP1, LSM4, LTBR, LUM, LXN, LY6E,
LYPD3, MAGEA12, MAGEA3, MAGEA4, MAGEA6, MAP2, MAP7, MARCKS, MAZ, MBP, MDK, MEGF9, MGLL, MICALL1, MICU2, MINK1, MLLT11, MLXIP, MMP11, MPHOSPH8, MPP1, MRPL57, MS4A3, MSH6, MSMB,
MT1E, MT1G, MT1H, MT1HL1, MT1M, MT1X, MTA1, MXRA5, MXRA7, MYH10, MYH9, MYO5A, NACC2, NBL1, NCAM1, NCOR2, NELL2, NET1, NEU1, NID2, NKX3-1, NLGN4X, NNMT, NOSIP, NPM1,
NRCAM, NRIP1, NTAN1, NTS, OAT, OBSL1, OLFM4, P3H2, P4HA1, P4HTM, PA2G4, PAK2, PAK4, PCBP2, PCYOX1L, PDCD4, PDE1A, PDGFC, PDGFRL, PDIA4, PDIA6, PDLIM7, PDPK1, PDZRN3, PEBP1,
PELI1, PENK, PFKP, PHLDA1, PIGT, PLA2G2A, PLAUR, PLCXD1, PLTP, POLR1D, PPIB, PPP1CA, PRDX2, PRKCA, PSAP, PSMD10, PSMD2, PSPH, PTPRN2, PTTG1IP, PTX3, PXDN, PXN, PYGB, RAB11FIP1,
RAD23A, RAD9A, RAP1GAP, RASGRP1, RDH11, RFC2, RFNG, RGS1, RHCG, RHOB, RHOBTB1, RHOBTB3, RNASE4, RNF114, RPIA, RPL27A, RPL38, RRP12, RUVBL2, RYBP, S100A12, S100A2, S100A7, SACM1L, SCAND1,
SCG5, SCN3A, SCPEP1, SDC2, SEL1L3, SEMA3C, SERINC5, SERPINB3, SERPINE1, SFN, SFRP4, SKP2, SLC16A1, SLC16A4, SLC27A3, SLC2A10, SLC7A1, SLCO1B3, SMC1A, SMTN, SNAP25, SNX10, SORL1, SPINK1, SPRR1A,
SRI, SRPX2, SRSF7, SST, ST6GAL1, STMN2, SYNE1, SYT1, SYT11, TBC1D2, TCEAL1, TCF4, TESC, TFAP2A, TGFB1I1, THBD, THBS2, TIPARP, TM9SF3, TMEM97, TMOD1, TNFRSF11B, TOP2A, TP53, TP53TG1,
TPBG, TPD52, TPM1, TPP1, TPSAB1, TPSB2, TSKU, TSPAN13, TSPAN31, TSPAN8, TYRP1, UBE2A, UBE2C, UCHL1, UFM1, USP48, VAMP8, VANGL1, VCL, VPREB3, WDR1, WEE1, WFDC2, WLS, WNT5B,
WSB1, XIST, YPEL5, ZBTB16, ZFPM2, ZMYM2, ZNF292, ZNF586

Set: CSF1R.FGFR1.FLT1.FLT3.FLT4.KDR.KIT.PDGFRA.PDGFRB.RET CPC014 A549 24H:BRD-K70511574-001-01-0:10
